CPC008 PC3 6H-ncgc00167398-02-10.0
Homo sapiens, Enrichr library LINCS L1000 Chem Pert

Set type: genes differentially expressed after treatment with a drug or compound
Resource: https://clue.io/

Up-regulated or higher (27):
- IGHM (immunoglobulin heavy constant mu)
- ALDOB (aldolase, fructose-bisphosphate B)
- SYNGR3 (synaptogyrin 3)
- ZNF586 (zinc finger protein 586)
- DICER1 (dicer 1, ribonuclease III)
- GMFB (glia maturation factor beta)
- NPBWR2 (neuropeptides B and W receptor 2)
- HSP90B1 (heat shock protein 90 beta family member 1)
- ADH5 (alcohol dehydrogenase 5 (class III), chi polypeptide)
- DECR2 (2,4-dienoyl-CoA reductase 2)
- SMNDC1 (survival motor neuron domain containing 1)
- NREP (neuronal regeneration related protein)
- RARB (retinoic acid receptor beta)
- RITA1 (RBPJ interacting and tubulin associated 1)
- STIMATE (STIM activating enhancer)
- PHGDH (phosphoglycerate dehydrogenase)
- DOCK6 (dedicator of cytokinesis 6)
- FOXC2 (forkhead box C2)
- BSPRY (B-box and SPRY domain containing)
- IMPG1 (interphotoreceptor matrix proteoglycan 1)
- ASRGL1 (asparaginase and isoaspartyl peptidase 1)
- HSPH1 (heat shock protein family H (Hsp110) member 1)
- DVL1 (dishevelled segment polarity protein 1)
- PTK2B (protein tyrosine kinase 2 beta)
- MELK (maternal embryonic leucine zipper kinase)
- UBE2L6 (ubiquitin conjugating enzyme E2 L6)
- SMC1A (structural maintenance of chromosomes 1A)

Down-regulated or lower (19):
ACSF2, AFF1, ASAP2, ATP2B1, BRD4, CDC14B, DENR, DUSP3, H4C4, IPO9, NPR2, NRSN2, ZNF783, ZNHIT2, ZNHIT6, ZSCAN12, ZSCAN16, ZYX, ZZEF1
